Set: T-0901317
Species: Homo sapiens
Database: Enrichr library LINCS L1000 Chem Pert Consensus Sigs
Set type: genes differentially expressed after treatment with a drug or compound
Resource: https://maayanlab.cloud/sigcom-lincs/#/Download

Up-regulated or higher (247):
ABCB6, ADAM10, ADAMTS1, ADAMTS5, ADM, AKR1B10, AKR1C2, AKR1C3, ALOX5, AMIGO2, ANKRD10, ANXA10, APLP2, AQP1, AQP3, ARHGAP32, ARHGDIB, ASNS, AUTS2, BAALC, BANK1, BBOX1, BCL7A, CA12, CA2,
CAMK2N1, CAPG, CAV1, CCL2, CCN3, CCNG2, CCR7, CD58, CD59, CD74, CDH6, CDK14, CDK19, CEACAM7, CHEK1, CHI3L2, CLCA2, CLCA4, CLDN4, CLIC3, CLIC4, CLTB, CNN3, COL4A5, COL4A6,
COLEC12, COXFA4L2, CRYAB, CST6, CSTA, CX3CL1, CXCL10, CXCL14, CYB5R2, DCLK1, DDX10, DIP2C, DMD, DNAJA3, DTX4, DUSP4, EFR3A, EGLN3, EHF, EIF2S2, EMP1, ENO2, EXPH5, EXT1, EZR,
FABP7, FAM13A, FARP1, FASN, FAT1, FCGBP, FEZ1, FLRT3, FOLR1, FRY, FRZB, FSD1, FUT9, FXYD5, GABRP, GFAP, GNAS, GNG12, GPNMB, GPRC5A, GRB7, GRIA2, HDDC2, HERC5, HILPDA,
HLA-DOB, HMGCS2, HOMER2, HOXB7, HPGD, HS3ST1, ID4, IFI27, IFI44L, IFI6, IFIT1, IFITM1, IFT57, IGF2BP3, IGFBP6, IGSF3, IL1A, IL6, INA, IRF9, ISG15, ITGA6, ITGB4, JCHAIN, KANK1,
KCNJ15, KRT14, KRT19, KRT6A, KRT7, L1CAM, LAMA3, LAMB3, LAMP3, LARP6, LDOC1, LIMA1, LIMCH1, LMO3, LPXN, LRRN3, LTF, LY6E, MALL, MEIS2, MKNK1, MMP7, MX1, MX2, MYC,
NEBL, NES, NMU, NOVA1, NT5E, NTRK2, NUDT11, NXT2, OAS2, PANK3, PAX5, PEA15, PEG10, PERP, PEX11B, PIP, PLAT, PLCB1, PLEKHM1, PLPP1, PLPP3, PLXNA2, PNMA2, PPARG, PPFIBP2,
PPP1R3C, PROM1, PRSS8, PSAT1, PSCA, PSG5, PTN, PWP1, PYGB, RAI14, RNF128, RNF19B, RRAS2, RTN1, S100A7, S100A8, SASH1, SCEL, SCN3A, SCRG1, SCUBE2, SELL, SEMA5A, SERPINB2, SERPINB5,
SFRP1, SH3BGRL, SLC16A1, SLC1A1, SLC1A3, SLC2A1, SLC39A14, SLC4A4, SLC6A8, SLCO4A1, SMAGP, SORL1, SOX11, SOX9, SPINK5, SPRED2, SPRR1B, SRC, SRPX, SSBP2, SSX1, ST3GAL5, STC2, STK39, STMN2,
STMN4, TACSTD2, TBC1D9, TCEA1, TFAP2C, TGFBR3, TIMP3, TJP2, TNFAIP8, TNFSF10, TNS3, TPD52L1, TRIB3, TRIM2, TSPAN13, VAT1, VCAM1, VLDLR, VTCN1, YWHAH, ZHX2, ZIC1

Down-regulated or lower (244):
SLC2A5 PDK4 IL27RA ZBTB20 NID1 GPR137B FKBP5 PSTPIP2 EBP FKBP11 FOXO1 PPP2R3C RPS4Y1 CGA IMPACT MICA HAL CREB3L2 XPNPEP1 ADGRG2 PRR11 IFNG MYBPC2 ATP6V0B GYG1
PDE1A GLUL PEG3 USO1 SAMSN1 AAMDC SULF1 BTN3A2 PCYOX1L CENPM DPEP1 GREB1 ZNF160 ARL4A EIF1AY SLC2A3 UCP2 HRC ADSL G3BP2 FBXO11 PDE8B THBS4 DDB2 WSB1
FOSB PDLIM5 APOB BEX3 ATP2A1 PTBP2 ACAT2 NTS CBFB TSPYL5 SRSF3 MS4A4A CCL18 OARD1 GOLGA8A FYB1 CHL1 CALCA EXOSC8 GZMA SLC35E3 GTPBP8 MYL9 CLEC11A FGA
FKBP10 SOAT1 HK3 DNAJB4 CXCL1 HSPA1A PAK1 PDIA3 RGS1 DHCR24 HELLS RAMP1 ZBTB18 RARRES1 CES1 SLC37A4 SPAG5 DUSP2 ADD3 IRX5 TSPAN8 CCL20 COX7A1 DACH1 FABP1
NUP93 C5AR1 LYPD1 HMGB2 HSD11B1 SNRPE SFPQ AOAH DGKZ IL1R1 PPT1 NR2F6 PDE4D ATP5F1E E2F2 KIF14 MUC16 ACAP1 PSMC3IP HAUS2 TAGLN LSM5 TNNC1 SFRP4 HSD17B7
ATP8B1 PLN LXN BDH2 CAST CXCL8 ITGB1BP1 RFC2 MAF PER2 COQ8A COL10A1 ENPP2 TNFAIP3 NOTCH2NLA NUDT9 THEMIS2 CHST7 ATRAID TARP TREM1 JOSD1 TGFBR2 APOC3 SNRPF
CDC45 NBL1 FBXW12 DLK1 SCML1 NR4A2 TLR4 CCL4 CLGN PSME4 STMN1 TOB1 SNRPD1 KLHL41 PEMT CD52 RRAGD PNN PTGER2 CKM CITED2 SYNE1 ENO3 MPO FGL2
FGG SEC61G CPE AZU1 LAPTM4B GRWD1 SEC23A MYL2 TNNI1 BRD2 LSM6 MMP3 CTSG BID NDUFB8 GALNS THBS1 DEFA6 MGAM MYLIP CYBB CXCL12 ZNF721 DUSP1 PDZD8
SERPINA1 EREG AURKB CRISPLD2 FUS MAFB BRCA1 PAF1 MAPKAPK3 PCDH9 ITGAE CDC20 GMPR CPA3 ORM1 RRP12 CCND2 MSLN EPCAM RNF167 CACNA2D3 TSPYL2 GGCT PPM1H ALDH1A1
HNRNPA3 IL1B MCTP1 SEC11A TM6SF1 ANXA6 CD69 ECHS1 HPRT1 GADD45G SRSF7 TP53BP1 TFRC ANO10 IFRD2 APOA1 IL7R NEU1 TNNT1
